Gene set: CPC006 HCC515 6H-teniposide-1.25
Species: Homo sapiens
Database: Enrichr library LINCS L1000 Chem Pert
Set type: genes differentially expressed after treatment with a drug or compound
Resource: https://clue.io/

Up-regulated or higher (25):
- GLP2R (glucagon like peptide 2 receptor)
- NR2F6 (nuclear receptor subfamily 2 group F member 6)
- ATXN7L1 (ataxin 7 like 1)
- ZNF862 (zinc finger protein 862)
- ATP2A3 (ATPase sarcoplasmic/endoplasmic reticulum Ca2+ transporting 3)
- BTBD2 (BTB domain containing 2)
- UTP14A (UTP14A small subunit processome component)
- CD44 (CD44 molecule (IN blood group))
- ASGR2 (asialoglycoprotein receptor 2)
- COPZ2 (coat protein complex I subunit zeta 2)
- PNLIPRP2 (pancreatic lipase related protein 2 (gene/pseudogene))
- KRT85 (keratin 85)
- C6orf62 (chromosome 6 open reading frame 62)
- HTR5A (5-hydroxytryptamine receptor 5A)
- ITGB3 (integrin subunit beta 3)
- ANKRA2 (ankyrin repeat family A member 2)
- TRIM13 (tripartite motif containing 13)
- PMP22 (peripheral myelin protein 22)
- EPS8 (EGFR pathway substrate 8, signaling adaptor)
- RARB (retinoic acid receptor beta)
- HOMER2 (homer scaffold protein 2)
- NPBWR2 (neuropeptides B and W receptor 2)
- CERS4 (ceramide synthase 4)
- SYK (spleen associated tyrosine kinase)
- ADSL (adenylosuccinate lyase)

Down-regulated or lower (53):
DNTTIP2, CRYGB, TAOK2, GPATCH3, CRYGA, GPR25, STAT5B, APAF1, KPNB1, MARS1, ATF7IP, FBXO9, AKR7A3, HROB, ASPN, CCL5, EGFR, ANKRD12, PLEKHH3, CALM1, AP3D1, AAK1, OXCT1, IGHM, NPR1,
CLEC7A, LSR, ELMO1, RPN1, GAPDH, CD84, EIF4B, BRD3OS, CLN8, FFAR2, TFDP1, ATP5MJ, DAXX, API5, PVR, EIF5A, ANKRD27, ANKRD36BP2, CD24, MTCL1, ANK2, ABHD2, EHMT1, CNIH1, CRYGC,
GORASP2, ASB1, BTN3A1
